ITPR1 knockdown 96h A549
Homo sapiens, Enrichr library L1000 Kinase and GPCR Perturbations

Set type: genes differentially expressed after knockdown, knockout, mutation or overexpression of the named gene
Resource: https://clue.io/

Up-regulated or higher (300):
ACADVL, ACAP2, ACKR5, ACOXL, ADAM18, ADAM20, ADAM22, ADAM3A, ADCY2, ADORA1, ADRA1A, AGPAT3, ALDH1B1, ALG13, ALK, ALOX15, ANKRD26, ANKRD36BP2, ANO3, ANP32CP, ARHGAP28, ASGR1, ASMTL-AS1, ATRNL1, ATXN7L1,
B4GALT7, BCO1, BNC1, BPNT1, BRSK2, C11ORF48, C14ORF56, C3orf36, C5AR2, CACTIN, CAMK1G, CBX4, CCAR2, CCDC106, CD300A, CD84, CDH7, CDKN1A, CEBPD, CENPM, CEP162, CEP83, CFAP43, CFAP74, CMKLR2,
CNOT4, CNTN5, CRYBA4, CTIF, CUL4A, CXCR1, CYLC1, CYP2C19, CYRIB, DALRD3, DAXX, DDB1, DDR1-DT, DELEC1, DLL3, DNAI1, DNAI4, DNAJC28, EFCAB14, ELL, EPS15L1, ERC2-IT1, ETV6, EXOSC1, F2RL3,
F9, FAM149B1, FAM182B, FAM224A, FAM90A1, FBN2, FBXL2, FBXO22, FBXO28, FCRL2, FLJ11292, FLT4, FOXB1, FPGT, FRAS1, GALK2, GCM2, GLG1, GLP1R, GLRA3, GNAT3, GOLGA6A, GOLGA8G, GPALPP1, GPC5,
GPR162, GPR6, GPR63, GRIK1, GRIP1, GRK4, GRM7, GTPBP10, H2AC13, H4C13, HLA-B, HLA-C, HMHB1, HNRNPA3P1, HS3ST3B1, HSPA9, HTR6, IDUA, IFFO1, IFI16, IFNA2, IGSF9B, IL12B, IL17A, IMPG1,
INE1, INTS1, INVS, IQCK, IQSEC2, ITIH1, KCNIP1, KDM4C, KIAA0087, KIR2DL5A, KIR3DL3, KIRREL1, KLHL4, KNL1, KRT85, KRTAP1-1, KRTAP1-3, KRTAP9-9, LAMTOR5, LILRP2, LIM2, LIN37, LINC00115, LINC00588, LOC100134713,
LOC100287387, LOC100287483, LOC100507164, LOC155060, LOC1720, LOC220077, LOC257152, LOC440792, LOC57399, LOC647070, LPAL2, LPCAT3, LRRK1, MAGEC2, MAP1A, MAP4K2, MARCHF6, MASP1, MAU2, MED12, MED14, MED9, MGC4859, MMP28, MSH4,
MSI1, MSL2, MTCL2, MTMR10, MUSK, MYF5, MYO3A, MYO7B, NAAA, NCSTN, NEURL1, NLGN4Y, NPHP1, NPY2R, NTN3, NYX, OCLM, ONECUT1, OR2J3, OR2W1, OR51E2, OR7C1, OR7E19P, OR7E87P, OSBPL7,
OTOR, P2RY6, PAPSS2, PCDH11X, PCDH11Y, PCYT1B, PDE4DIP, PDE6A, PHKA2, PIAS1, PIK3R3, PLAC4, PLIN1, POFUT2, POU1F1, PPIL6, PRKN, PRND, PSG7, PTAFR, PTPN1, PURG, RADX, RALGDS, RAPGEF1,
RASGRP2, RBMXL2, REPS2, RFXANK, RGS14, RIMS1, RNF17, RORB, RPRM, RREB1, SAT1, SLC10A2, SLC24A1, SLC2A11, SLC39A9, SLC4A10, SLC4A5, SLC7A10, SLIT1, SMIM8, SP3P, SPACA1, SPAG11B, SPTSSA, ST8SIA5,
STK10, STK3, STXBP5L, SYCP1, SYCP2, SYT12, TAF5L, TAPBPL, TAS2R7, TAS2R9, TBX4, TBX6, TDRD3, TEKT2, THNSL1, TIGD6, TIMM44, TMEM53, TMEM8B, TMEM94, TMOD2, TNIK, TNN, TNP2, TRBV10-2,
TRIM62, TRPC5, TSC1, TUBB4A, TYR, UBA5, VAV1, VPS72, WIZ, WRNIP1, XRCC4, ZKSCAN8, ZNF157, ZNF345, ZNF355P, ZNF446, ZNF467, ZNF471, ZNF500, ZNF518A, ZNF549, ZNF639, ZNF696, ZNF770, ZNF81

Down-regulated or lower (300):
AACS, ABCB8, ABHD10, ABRAXAS2, ACBD4, ADAM2, ADPGK, AGBL5, AGFG1, AHSA1, ALDOC, ANAPC1, ANAPC13, ANKRD40, ANKRD46, ANOS1, AP1G1, AP2M1, AP4M1, APBB1, AQP2, ARID4B, ARK2N, ATAD3A, ATMIN,
ATP1A3, ATP5F1C, ATRAID, AUNIP, BASP1, BAZ2B, BIRC5, BLVRA, BRAP, BRF1, BTN3A1, C11orf58, C1orf35, C1QBP, C2orf42, C6orf47, CACYBP, CAPZB, CASD1, CCNE1, CCT5, CDKL2, CEBPZ, CELA3A, CEMIP2,
CEP250, CEP85, CFL1, CHCHD7, CHFR, CHRNA5, CHST10, CLASP1, CLCNKB, CLTC, CNOT9, CNPPD1, CPNE7, CRBN, CSTF2, CUZD1, CYP4F12, CYTH1, DCAF15, DCAF7, DCPS, DDOST, DDX56, DEK, DKKL1,
DMTN, DNA2, DNAJC13, DPH2, DPM2, DPYSL2, DPYSL4, DUSP8, E2F6, EBF2, ECD, EDAR, EEF1A2, EIF2B1, EIF4EBP1, EIF5, ELOVL1, ELOVL2, EMC3, EML1, ENDOU, EPB41L4B, EPHB2, ERG28, ERN2,
EVI5, FBN1, FOXL1, FOXM1, FSHB, FTH1P5, FZD8, GABRA1, GDF15, GLRX3, GMPPB, GMPS, GPN3, GPR31, GPS1, GSTM5, GTF2H1, H1-0, HSD17B10, IKZF4, IL2, IMP4, IPO7, ITPA, KAT8,
KCTD2, KDM5B, KIAA0586, KIF3C, KIF5C, KIFBP, KIFC1, KLHL25, KLRK1, KMT5A, KRT81, KRT8P12, KSR1, LANCL1, LGALSL, LILRB4, LRRC20, LRRFIP2, MACROH2A2, MAPKAPK3, MAPKAPK5, MBD3, ME3, MFAP1, MFAP3,
MIF, MPHOSPH10, MPZL1, MRM1, MRPL12, MTA2, MTCH2, MUC3A, MYBPC3, MYCBP2, MYOC, NDST4, NDUFS8, NECTIN1, NEFL, NEUROD4, NGF, NKRF, NRG1, NUP160, ORC2, OSBPL10, PAFAH1B3, PAGR1, PAK1,
PAK6, PARP1, PAX9, PCBD1, PCNX2, PDE6G, PES1, PFKFB4, PFKL, PFN1, PGAM1, PGM1, PGRMC1, PHF10, PHLPP2, PICALM, PIGQ, PIGT, PIK3R4, PKLR, PML, PODXL2, POLR2H, POLR2L, POLR3F,
POP5, PPARG, PPIB, PPP1R2C, PRDX4, PRKAG1, PSAP, PSCA, PSMB5, PSMB6, PSME4, PTGDR, PTPN6, RAB3D, RAD54B, RASSF1, RASSF9, RBBP5, RBBP7, RBMS1, RECQL5, RFC5, RNASEH2A, RPL21, RPLP1,
RPN1, RPS27L, RPS4Y1, RRM1, RTCB, S100A13, SAR1A, SCCPDH, SEMA4F, SEPHS1, SETD4, SF3B2, SGPL1, SHBG, SKIC8, SLC16A4, SLC18A1, SLC25A38, SLC2A8, SLC35B1, SLC35D2, SLC35E2A, SLC5A5, SLC6A6, SPECC1L,
SPHK2, SRC, STK16, STN1, STOML1, STOML2, STUB1, SV2B, TADA3, TBCE, TFRC, THOC1, TIA1, TLR8, TM9SF3, TMA7, TMCO1, TMED1, TMEM109, TMF1, TNXB, TOE1, TRMU, TRPC4AP, TSC22D2,
TSG101, TSPAN3, TYMS, UBE3C, UBP1, UGT8, URB2, USP16, USP39, USP47, USP8, UTP14C, UTP6, VIM, VWA7, WDR33, WDR76, XBP1, XRCC5, ZDHHC3, ZNF337, ZNF532, ZNHIT3, ZRSR2, ZWINT
